Organism: Homo sapiens
Source: Harmonizome dataset Carcinogenome Chemical Perturbation Carcinogenicity Signatures
Set type: small molecule perturbation
Association: gene-small molecule perturbation associations by differential expression of gene following small molecule perturbation
Measurement: gene expression by L1000 assay

Increased expression (35):
- GPATCH8 (G-patch domain containing 8)
- MLLT11 (MLLT11 transcription factor 7 cofactor)
- C2CD2 (C2 calcium dependent domain containing 2)
- SMARCD2 (SWI/SNF related BAF chromatin remodeling complex subunit D2)
- NUDT9 (nudix hydrolase 9)
- INPP4B (inositol polyphosphate-4-phosphatase type II B)
- CBR3 (carbonyl reductase 3)
- ADRB2 (adrenoceptor beta 2)
- STAP2 (signal transducing adaptor family member 2)
- CARMIL1 (capping protein regulator and myosin 1 linker 1)
- ABCC5 (ATP binding cassette subfamily C member 5)
- PRKCH (protein kinase C eta)
- SNAP25 (synaptosome associated protein 25)
- ANO1 (anoctamin 1)
- TIAM1 (TIAM Rac1 associated GEF 1)
- PIGG (phosphatidylinositol glycan anchor biosynthesis class G (EMM blood group))
- DDX42 (DEAD-box helicase 42)
- TBP (TATA-box binding protein)
- SLC75A1 (solute carrier family 75 member 1)
- PLSCR3 (phospholipid scramblase 3)
- LPAR2 (lysophosphatidic acid receptor 2)
- YIF1A (Yip1 interacting factor homolog A, membrane trafficking protein)
- USP6NL (USP6 N-terminal like)
- PCBD1 (pterin-4 alpha-carbinolamine dehydratase 1)
- MYDGF (myeloid derived growth factor)
- DAZAP1 (DAZ associated protein 1)
- LOC122526780 (uncharacterized LOC122526780)
- CDC34 (cell division cycle 34, ubiquitin conjugating enzyme)
- FAM8A1 (family with sequence similarity 8 member A1)
- SH3GL1 (SH3 domain containing GRB2 like 1, endophilin A2)
- PSMB8 (proteasome 20S subunit beta 8)
- CDK7 (cyclin dependent kinase 7)
- HEBP1 (heme binding protein 1)
- CCDC85C (coiled-coil domain containing 85C)
- KIT (KIT proto-oncogene, receptor tyrosine kinase)

Decreased expression (43):
LDHD HERPUD1 IARS2 DNAJB1 HLA-DMA ALDH1A1 RAI14 ST6GALNAC2 GNAS TXNRD1 RRP12 SUPV3L1 HSPA8 ACAA1 CCNB1 OXA1L ETS1 HSPA6 FAIM GALR1 HSPA1B FRMPD4 DERA PSMB10 SUCLG2
NR1D2 PON3 TXNDC9 PRKCE SCN2A RBM42 PLPPR4 CDC42EP1 EGR4 CRHBP TPO RUNX2 PRKG1 PARP8 KLRC4-KLRK1 USP27X ATP6V0D1 SHC3

Gene list: CRCGN008_HEPG2_24H:P06
tricresyl phosphate 1.25 um perturbation at 24 h in HEPG2 (Carcinogenome)
